Gene set: prunetin
Species: Homo sapiens
Database: Harmonizome dataset LINCS L1000 CMAP Chemical Perturbation Consensus Signatures
Description: A hydroxyisoflavone that is genistein in which the hydroxy group at position 7 is replaced by a methoxy group. (Chemical Entities of Biological Interest Ontology, CHEBI_8600)
Set type: small molecule perturbation
Association: gene-small molecule associations by differential expression of gene following small molecule perturbation
Measurement: gene expression by L1000 assay

Decreased expression (1):
TUBB6
